Organism: Mus musculus
Source: Enrichr library Gene Perturbations from GEO
Set type: genes differentially expressed after knockdown, knockout, mutation or overexpression of the named gene
Resource: http://www.ncbi.nlm.nih.gov/geo/

Up-regulated or higher (310):
4930429B21Rik, A330033J07Rik, AA407107, Abhd14b, Acacb, Acp6, Actr2, Adam19, Adamts10, Adar, Adcyap1r1, Adgra2, Agl, Ahi1, AI118078, AI503316, Akap1, Akt3, Alg13, Amy1, Anapc1, Aox1, Ap2b1, Apba2, Aplp2,
Appbp2, Appl2, Arhgap23, Arid3b, Arid4b, Arih1, Arrb2, Aste1, Atcay, Ate1, Atl2, Atp8b2, Atrn, Bbs9, Bclaf1, Bhmt, Bmp1, Bod1l, Brpf1, Btbd3, Cacnb2, Cacng7, Calb1, Caprin2, Carmil1,
Casp6, Ccnk, Ccnl2, Ccnt2, Ccser2, Cd44, Cdc42bpa, Cdc7, Cfap141, Chrnb2, Clk1, Clk4, Cntfr, Cntn6, Copg2, Cplx2, Csrp1, Ctnnd2, Cyp2d34, Dbt, Ddit4, Dgcr8, Dlg2, Dnajc27, Dscaml1,
Dusp1, Dync1li1, E430024C06RIK, Egr1, Eif4g3, Elovl6, Eml5, Eml6, Emp1, Epas1, Epha3, Erdr1x, Esm1, Etnk1, Etohd2, Fancg, Fbxl3, Fermt2, Fgf6, Fgr, Fhl1, Fnbp4, Fos, Foxp1, Gabra2,
Gabra3, Gdap1, Ghrh, Ghrl, Gm13583, Gm14325, GM19586, GM19831, Gm3579, Gng2, Gpcpd1, Gria4, Grik2, Grin2d, Grm1, Gucy1a1, H2-T24, Hcst, Hhex, Hhip, Hmox1, Hnrnpl, Hoxd11, Hoxd4, Hp,
Hsd17b12, Hspa1b, Htr2c, Htr5b, Hyal3, Ids, Ift20, Igflr1, Il18rap, Inpp4a, Inppl1, Insl5, Jade1, Kcna2, Kcnj11, Kcnk4, Kif13a, Kif1a, Kpna3, Kpnb1, Krt34, Lancl2, Lbx2, Leng8, Lgr5,
Lipe, Lmnb1, Lmo4, Lmod1, LOC100049077, LOC100505087, Lrp1b, Lrrc8a, Lrrk2, Lrrtm2, Lyst, Lyzl1, Magix, Map2, Mapk8ip1, Marveld2, Matn4, Max, Mest, Methig1, Mfng, Mfsd11, Mgat3, Mid2, Cblif,
Mitf, Mpdz, Mpp7, Mpv17, Psap, Mtm1, Mtmr1, Mturn, Ndst3, Nebl, Nfia, Nipsnap2, Nkx6-1, Noc3l, Nr1d2, Nr2c1, Nr4a1, Nr4a2, Nsd1, Nvl, Ogt, Opa1, Oprl1, Otp, Otud4,
Pacs2, Pafah1b1, Pam, Pcnx1, Pds5a, Pex5l, Pfkfb1, Phf12, Phxr4, Pip4k2b, Pknox1, Plekhh1, Plp1, Plxna3, Ppef2, Ppp3ca, Prcc, Prdm9, Prepl, Prkar2a, Prl3b1, Proser1, Prpf39, Ptpn22, Ptprg,
Ptprr, Pxn, Rab5c, Ralgapa1, Rbbp4, Rbl2, Reg3d, Ret, Retreg3, Rgs11, Rin2, Rock2, Rsrp1, Rtn1, Scn2a, Scn8a, Sec24b, Sel1l, Sema6d, Sirpa, Slc15a2, Slc8a3, Slmap, Snhg11, Sp3,
Spr, Sprr2a2, Srrm4, Srrt, Srsf2, Srsf5, Stat2, Supt20, Syt1, Syt10, Tas2r119, Tbc1d23, Tcap, Tceal3, Tcf20, Thap2, Thoc2l, Tial1, Tlcd2, Tle4, Tm6sf2, Tmcc3, Tmem151b, Tmem250, Tmem87a,
Tnpo3, Tnrc6a, Tnrc6c, Tollip, Tom1l2, Top1, Treh, Trim35, Trmt1l, Trp53inp2, Tspan10, Twf1, U2af1, Ube2h, Ube2r2, Ubp1, Ubr1, Uggt2, Unc5c, Upf1, Usp24, Usp27x, Usp34, Vapb, Wasf3,
Xpo5, Zdhhc20, Zfhx4, Zfp287, Zfp445, Zfp759, Zfp930, Zfp948, Zp2, Zswim6

Down-regulated or lower (290):
2700079J08Rik, 2810043O03Rik, 3110009E18Rik, 4632415L05Rik, 4930535I16Rik, A130006I12Rik, AA408251, Ago2, Agpat1, Akap9, Alkbh5, Alyref2, Amacr, Ang3, Ankhd1, Antxr2, Apod, Arf5, Atxn7l3b, Bacc1, Basp1, Bbx, BC024137, BC027072, BC065403,
Bdnf, Bicc1, Bltp2, Bmf, Bmp2k, Bmpr2, C77614, C80068, Cacna2d1, Calm3, Ccl21a, Cdc50b, Cdk12, Cdkn1b, Cep19, Cert1, Chd4, Chl1, Chrnb1, Clasp1, Clec2i, Cma2, Cmtm3, Cnih4, Cnnm1,
Col1a2, Col2a1, Copz2, Cox6b2, Cpn2, Cradd, Crim1, Crybb1, Crygd, Csnk2a1, Ctnnbip1, Cxcr5, Cytip, D15Ertd30e, D430019H16Rik, Defa15, Dhx36, Diaph2, Dnmt3a, Dpysl2, Drc5, Dtd2, Dusp6, Dusp8, DXErtd242e,
Ebf1, Ece1, Efcab14, Elovl7, Enpp4, Ephb4, Espn, F2rl3, Fabp7, Fam3c, Fam81a, Fance, Fbxo32, Fgd6, Fgf18, Fign, Fjx1, Fkbpl, Foxb2, Fut9, Galk1, Gatad2b, Gbp2b, Gdf15, Gfap,
Ggact, Ggta1, Gh, Gm1971, Gm2710, Gm5879, Gm6030, Gnai2, Gnaz, Gpd2, Gsk3b, Gstm2, Gykl1, H2ac23, H2aj, H3c4, Higd1b, Hjurp, Hoxd13, Id1, Iffo2, Ifi47, Ifitm2, Igfbp2, Ighg2b,
Irs2, Irx3, Irx5, Kcnj8, Kcnma1, Khdrbs3, Mpp1, Klf7, Klhl1, Klhl24, Klk1b5, Krtap14, Krtap6-1, Lncpint, LOC100047957, LOC100505062, Lpar2, Lsm2, Luzp1, Ly96, Mab21l2, Macroh2a1, Mafg, Malat1, Map3k11,
Map3k6, Map3k7cl, Mcm5, Metrnl, Mfap1a, Mpst, Mrgprf, Mrm1, Mrpl18, Ms4a6b, Msi2, Mt1, Mt3, Mylip, Nmi, Myod1, Myoz1, Myt1l, Ncs1, Nfe2, Ngrn, Npffr2, Npr1, Nr2c2, Nrip1,
Nrp2, Nrros, Nsmce3, Nudc, Olig2, Osr1, Osr2, Otub1, Pafah1b3, Pbdc1, Pde1c, Pde4a, Pet100, Pfn1, Pglyrp1, Pigt, Pigx, Plec, Plvap, Pmm1, Pole2, Polr1has, Pomc, Pop5, Ppara,
Ppp1r16b, Ppp1r2-ps9, Prkg1, Prl, Prss22, Cap1, Psma4, Psmg1, Ptprt, Ptx3, Tns1, Pycr3, Raly, Rasa2, Rbm5, Rcn1, Retreg1, Rhoj, Rnf149, Rnf166, Robo3, Rorb, Rpl17, Rpl36a, Rpl39-ps1,
Rps18-ps6, Rwdd4a, S100a6, S100a8, S100a9, Sap30, Schip1, Scn1a, Sdc4, Sdf2l1, Septin10, Septin3, Sgk1, Shox2, Sinhcaf, Slc15a3, Slc38a1, Smad6, Smarca4, Smtn, Sppl2a, Srek1, Srrm3, St13, Stt3a,
Syne1, Synrg, Tcf7l2, Tenm1, Terf2, Tex261, Tle1, Tle5, Tmem101, Tmem160, Tmigd1, Tnfrsf12a, Tnnc2, Tssk2, Tubb2a-ps2, Tubb2b, Tulp1, Ube2c, Ubl7, Uggt1, Usp17lc, Usp18, Utp18, Uxt, Vgll4,
Vmn2r-ps54, Wdr87, Wnk1, Xrn1, Zbtb16, Zbtb7a, Zc3h15, Zeb2, Zfp280d, Zfp428, Zfp59, Zfp612, Zfp937, Zfy2, Zic2

Gene set: Apod KO mouse GSE28643 sample 514
Study: GSE28643
